# BRD-K50140147_HY-10192_SKB_24.0_h_10.0_um

Organism: Homo sapiens
Source: Harmonizome dataset LINCS L1000 CMAP Signatures of Differentially Expressed Genes for Small Molecules
Set type: small molecule perturbation
Association: gene-small molecule associations by differential expression of gene following small molecule perturbation
Measurement: gene expression by L1000 assay

Increased expression (92):
1060P11.3, ABCA1, ABCA8, ABCB1, ABL1, ACACB, ADH1B, ADIRF, ALDH1L1, ANGPTL2, APOD, BMP2, BTG1, C1R, CBR3, CEACAM6, CEBPD, CFD, CFLAR, CHI3L1, COCH, COQ8A, CPA3, CSGALNACT1, CTSF,
CXCR4, DDIT4, DPT, EMP2, EPB41L4B, FABP4, FABP5, FHL1, FOXO4, GABARAPL1, GLUL, GPER1, H2BC12, HSD17B11, IFITM1, IGFBP5, IGFBP6, IGL, IL17RB, IL1R1, IRS2, KLF9, KLHL24, LEPR, LITAF,
LMOD1, LPL, MAOA, MMP12, MT1F, MT1M, MXI1, N4BP2L1, NDRG1, NDRG2, NR4A2, PDK4, PDLIM1, PDZRN3, PHKA1, PIK3IP1, PKIG, PLCB1, RAMP1, RBM47, REG1A, REG3A, RGS2, S100A9, SATB2,
SELENBP1, SERPING1, SESN1, SLC39A8, SOD2, ST3GAL5, SYBU, SYNM, TENT5A, TMOD1, TMT1A, TOB1, TSC22D1, TSPAN7, TUBA4A, WWP1, ZFP36L2

Decreased expression (97):
- ALDH1A1 (aldehyde dehydrogenase 1 family member A1)
- AMIGO2 (adhesion molecule with Ig like domain 2)
- ANXA6 (annexin A6)
- ARF4 (ARF GTPase 4)
- ARHGAP29 (Rho GTPase activating protein 29)
- ARMCX2 (armadillo repeat containing X-linked 2)
- ASNS (asparagine synthetase (glutamine-hydrolyzing))
- BEX1 (brain expressed X-linked 1)
- CBX1 (chromobox 1)
- CCN1 (cellular communication network factor 1)
- CDC42 (cell division cycle 42)
- CKAP4 (cytoskeleton associated protein 4)
- CNN3 (calponin 3)
- COTL1 (coactosin like F-actin binding protein 1)
- CRIM1 (cysteine rich transmembrane BMP regulator 1)
- CX3CR1 (C-X3-C motif chemokine receptor 1)
- DAG1 (dystroglycan 1)
- DAPK1 (death associated protein kinase 1)
- DKK1 (dickkopf Wnt signaling pathway inhibitor 1)
- DLC1 (DLC1 Rho GTPase activating protein)
- DYNLL1 (dynein light chain LC8-type 1)
- EGR3 (early growth response 3)
- EIF4EBP1 (eukaryotic translation initiation factor 4E binding protein 1)
- ELOVL6 (ELOVL fatty acid elongase 6)
- ENC1 (ectodermal-neural cortex 1)
- EPHA2 (EPH receptor A2)
- ERBB2 (erb-b2 receptor tyrosine kinase 2)
- FAM3C (FAM3 metabolism regulating signaling molecule C)
- FBN1 (fibrillin 1)
- FKBP14 (FKBP prolyl isomerase 14)
- FOSL1 (FOS like 1, AP-1 transcription factor subunit)
- HLA-DQA1 (major histocompatibility complex, class II, DQ alpha 1)
- HMGCS1 (3-hydroxy-3-methylglutaryl-CoA synthase 1)
- HSPA8 (heat shock protein family A (Hsp70) member 8)
- INPP4B (inositol polyphosphate-4-phosphatase type II B)
- ITGA4 (integrin subunit alpha 4)
- ITGB5 (integrin subunit beta 5)
- KANK1 (KN motif and ankyrin repeat domains 1)
- KAZN (kazrin, periplakin interacting protein)
- KDELR2 (KDEL endoplasmic reticulum protein retention receptor 2)
- KDELR3 (KDEL endoplasmic reticulum protein retention receptor 3)
- KPNA2 (karyopherin subunit alpha 2)
- L1CAM (L1 cell adhesion molecule)
- LDLR (low density lipoprotein receptor)
- LOX (lysyl oxidase)
- LOXL1 (lysyl oxidase like 1)
- LRRC59 (leucine rich repeat containing 59)
- MACF1 (microtubule actin crosslinking factor 1)
- MAGED1 (MAGE family member D1)
- MARCKS (myristoylated alanine rich protein kinase C substrate)
- MEF2C (myocyte enhancer factor 2C)
- MGAT2 (alpha-1,6-mannosyl-glycoprotein 2-beta-N-acetylglucosaminyltransferase)
- MLEC (malectin)
- MLLT11 (MLLT11 transcription factor 7 cofactor)
- MPZL2 (myelin protein zero like 2)
- MTCL1 (microtubule crosslinking factor 1)
- MYH10 (myosin heavy chain 10)
- MYO10 (myosin X)
- NAV3 (neuron navigator 3)
- NEFL (neurofilament light chain)
- NME1 (NME/NM23 nucleoside diphosphate kinase 1)
- NREP (neuronal regeneration related protein)
- NXN (nucleoredoxin)
- ODC1 (ornithine decarboxylase 1)
- PDGFA (platelet derived growth factor subunit A)
- PDGFC (platelet derived growth factor C)
- PDLIM2 (PDZ and LIM domain 2)
- PHLDA2 (pleckstrin homology like domain family A member 2)
- PLK2 (polo like kinase 2)
- PRSS23 (serine protease 23)
- PTX3 (pentraxin 3)
- PYCR1 (pyrroline-5-carboxylate reductase 1)
- RBM3 (RNA binding motif protein 3)
- RGS4 (regulator of G protein signaling 4)
- RRAS2 (RAS related 2)
- S100A4 (S100 calcium binding protein A4)
- SEC61G (SEC61 translocon subunit gamma)
- SEPTIN11 (septin 11)
- SERPINE1 (serpin family E member 1)
- SERPINH1 (serpin family H member 1)
- SMURF2 (SMAD specific E3 ubiquitin protein ligase 2)
- SOX11 (SRY-box transcription factor 11)
- SPARC (secreted protein acidic and cysteine rich)
- SPATS2L (spermatogenesis associated serine rich 2 like)
- STMN1 (stathmin 1)
- SYNCRIP (synaptotagmin binding cytoplasmic RNA interacting protein)
- TBC1D9 (TBC1 domain family member 9)
- TGFBR2 (transforming growth factor beta receptor 2)
- THBS1 (thrombospondin 1)
- TLCD3A (TLC domain containing 3A)
- TPM1 (tropomyosin 1)
- TRIM22 (tripartite motif containing 22)
- TUBB (tubulin beta class I)
- TUBB2A (tubulin beta 2A class IIa)
- TUBB3 (tubulin beta 3 class III)
- TUBB6 (tubulin beta 6 class V)
- WWTR1 (WW domain containing transcription regulator 1)
